Gene set: Temporal Rat 8-Tetrachlorodibenzo-P-Dioxin Tcdd GSE80953 1
Species: Mus musculus
Database: Enrichr library RNAseq Automatic GEO Signatures Mouse
Study: GSE80953
Set type: genes differentially expressed between conditions of a GEO RNA-seq study

Up-regulated or higher (250):
4933408J17Rik, Abcd2, Abtb2, Acat3, Amd2, Ankrd13b, Anxa11, Arg2, Arsg, AY074887, Bag3, Bmyc, C3, Cbs, Ccl27a, Ccl6, Cd247, Cd27, Cd300c2, Cd300lf, Cd80, Cdc42ep2, Cdo1, Cenpv, Cers6,
Chac1, Clec12a, Coprs, Cox5b, Cox7c-ps1, Cst3, Ctla2b, Ctsw, Cxcl9, Ddi2, Dhrs4, Dnajb6-ps, Dynlt2a2, Egf, Eif6, Emc4, Eva1b, Exd1, F2r, Fam217b, Fam222a, Fblim1, Fgfrl1, Gal3st3, Gm10233,
GM10434, Gm11185, Gm11263, Gm11353, Gm11703, Gm12183, Gm12254, Gm12335, Gm12380, Gm12482, Gm12537, Gm12728, Gm12960, Gm13039, Gm13226, Gm13394, Gm13408, Gm13641, Gm13835, Gm14052, Gm14148, Gm14414, GM14548, Gm14648, Gm14681,
Gm14730, Gm15501, Gm15793, Gm17669, Gm1866, Gm2026, Gm21988, Gm21992, Gm2427, Gm2666, Gm28053, GM42641, Gm42814, Gm43110, Gm4617, Gm5093, Gm5148, Gm5525, Gm5643, Gm5913, Gm5940, Gm6170, Gm6286, Gm6430, Gm6750,
Gm7117, Gm7281, Gm7290, Gm7498, Gm7516, Gm7666, Gm8172, Gm8242, Gm8652, Gm9083, Gm9174, Gm9431, Gm9978, Gvin-ps2, Gvin-ps5, H2-T5, H2ac19, H3f5, Hmgb1-ps5, Hmgn2-ps, Hnf1b, Htr7, Iffo2, Ifi211, Igf2bp2,
Ighg2b, Ighg2c, Ighv1-15, Ighv1-71, Ighv15-2, Ighv2-6-8, Ighv5-9, Igkv13-84, Igkv3-9, Igkv4-54, Igkv4-81, Igkv6-14, Iglc4, Inpp5j, Itpa-ps1, Jun, Kctd21, Klra7, Klrb1f, Klrc1, Kpna2-ps, Lman2, Loxl3, Lrp12, Lrrc75a,
Lst1, Man1c1, Manf, Map3k13, Mdfic, Hgf, Mrpl36, mt-Nd3, Mtmr11, Mvd, Ndufaf8, Nmral1, Nostrin, Ear2, Pabir1, Palld, Paqr3, Parvb, Pbld2, Pcp4, Pdcd1, Pdgfb, Pgk1-rs7, Pgpep1l, Pin1,
Pira2, Plagl1, Ppp1r35, Psmd10, Ptges3-ps, Ptpn3, Rab11b-ps2, Ramp2, Rbm42, Rdh5, Rnls, RP23-413O13.1, Rpl13-ps6, Rpl17-ps8, Rpl19-ps12, Rpl23a-ps5, Rpl5-ps2, Rpl7a-ps5, Rpl9-ps6, Rps10-ps2, Rps12, Rps12-ps9, Rps26-ps1, Rps4l, Rundc3a,
Rundc3b, Sap18, Satb2, Scand1, Scap, Cd36, Septin5, Serpina3g, Serpinb6b, Serpine1, Sh2d1a, Shb, Siglecf, Slamf8, Slc9a9, Smarce1-ps1, Sms-ps, Socs1, Sp110-ps2, Spr, Srl, Susd2, Taf9, Tex30, Thy1,
Ticam2, Timd2, Timd4, Timm23, Tmem91, Tnf, Tnfsf14, Tnni2, Trbc1, Tspan33, Tspo, Ttc39c, Ttll9, Uba52rt, Upp1, Wfdc17, Xlr4c, Zdhhc23, Zfp1003, Zfp14, Zfp438, Zfp622, Zfp72, Zfp964, Zfp988

Down-regulated or lower (250):
2200002D01Rik, 5330438D12Rik, 9330151L19Rik, 9430015G10Rik, 9830107B12RIK, Abcc4, Acp3, Acrbp, Adam6b, Adgre1, Adgrg3, Aldh1l2, Amigo2, Anks3, Apol10b, Apol7e, Asb18, Asb2, Baiap2, Bglap3, Brd8dc, C1qtnf12, Carmil3, Ccdc141, Ccnl2,
Cd46, Cd93, Cdc50c, Chst11, Cldnd1, Clec11a, Colq, Cox6c2, Cpne8, Cpne9, Cpox, Csf2rb, Cyp1a1, Ahrr, Cyp1b1, Cyp2r1, Ddx11, Dennd6b, Dixdc1, Dmxl2, Dnah2, Dnase1l2, Dnhd1, Doc2g, Dock4, Dtx1,
Dusp14, Dync2h1, Ecm1, Ecm2, Epha5, Erp27, Errfi1, Far2, Fgf2, Flt3, Fmn1, Fnbp4, Gabbr1, Gas7, Glo1-ps, Gm10108, Gm10182, Gm10297, GM10715, GM10717, GM10718, GM10719, GM10722, GM10800, GM10801,
GM11168, Gm12174, Gm12466, Gm12543, Gm12900, Gm13722, Gm14048, Gm14387, Gm14388, Gm15421, Gm15452, Gm15464, Gm15821, Gm17132, Gm19680, GM20489, Gm20605, Gm20656, GM20721, GM21738, GM21833, Gm21983, Gm28044, Gm28362, Gm3362,
Gm3617, Gm3650, Gm3755, Gm38393, Gm4034, Gm4149, Gm42718, Gm4366, Gm44511, Gm5316, Gm5526, Gm5829, Gm5845, Gm5898, Gm6397, Gm6576, Gm6749, Gm7418, Gm7551, Gm7658, Gm8304, Gm8337, Gm9104, Gm9726, Gm9949,
Gpi-ps, Gpnmb, Gpr141, Grk4, Guca1b, Gvin-ps3, Hic1, Hmgb1-ps3, Hspe1-ps2, Ido1, Ido2, Ier3, Ifitm1, Ighv1-2, Ighv2-4, Igkv4-78, Il17a, Kctd6, Klhl17, Leng8, Lhfpl2, Lifr, Lmntd2, Sap25, Lrrc32,
Ltb4r1, Mansc4, Mdm4-ps, Mettl17, Mpc1-ps, Mplkipl1, Mpp2, Ms4a7, Myo1b, Nacc2, Ncf4, Nqo1, Nr2c1, Nrg1, Oas1b, Oas2, Ocln, Ovgp1, Pcdhgb7, Pdpn, Phc2, Pi16, Pik3r3, Pilrb2, Pira1,
Pla2g7, Plcd4, Pld1, Plekhg1, Pnisr, Ppargc1a, Ppp4r1l-ps, Prom1, Ptgs2, Rab44, Ramp3, Rapgefl1, Rasgrp4, Rassf8, Rem2, Rgs10, Rnaset2a, RP23-238J3.1, Rpl15-ps3, Rpl15-ps6, Rpl19-ps9, Rpl27-ps3, Rpl32-ps1, Rpl34-ps1, Rpl9-ps7,
Rps12-ps10, Rps15a-ps1, Rps24-ps3, Rps3a3, Rps6-ps3, Rpsa-ps9, Rtn4rl1, Sbsn, Sema6d, Serpinb2, Slc13a1, Slc15a2, Slc16a4, Slc23a1, Slc2a4rg-ps, Slc2a6, Slc4a10, Slfn4, Smim3, Smox, Snrnp48, Spag1, Spint1, Srgap3, Stac3,
Syne4, Tbc1d9, Tcte2, TCTE3, Tgfbr3l, Tiparp, Tmem265, Trim30b, Trim39, Ttc23, Tulp1, Txnrd1, Tyro3, Ugt1a7c, Usp17la, Vcp-rs, Vmn1r-ps128, Vmn1r58, Xntrpc, Zfp111, Zfp174, Zfp28, Zfp329, Zfp619
